Organism: Homo sapiens
Source: Enrichr library LINCS L1000 Chem Pert
Set type: genes differentially expressed after treatment with a drug or compound
Resource: https://clue.io/

Up-regulated or higher (51):
- ANKRD27 (ankyrin repeat domain 27)
- APAF1 (apoptotic peptidase activating factor 1)
- ARHGDIB (Rho GDP dissociation inhibitor beta)
- ARMC8 (armadillo repeat containing 8)
- ASB1 (ankyrin repeat and SOCS box containing 1)
- ATP5MJ (ATP synthase membrane subunit j)
- BAD (BCL2 associated agonist of cell death)
- BOP1 (BOP1 ribosomal biogenesis factor)
- BTN3A1 (butyrophilin subfamily 3 member A1)
- CD84 (CD84 molecule)
- CDKL5 (cyclin dependent kinase like 5)
- CENPA (centromere protein A)
- CEP104 (centrosomal protein 104)
- CHIC2 (cysteine rich hydrophobic domain 2)
- CIZ1 (CDKN1A interacting zinc finger protein 1)
- CLDN9 (claudin 9)
- CLTA (clathrin light chain A)
- CNIH1 (cornichon family member 1)
- COL5A1 (collagen type V alpha 1 chain)
- CYLD (CYLD lysine 63 deubiquitinase)
- DAXX (death domain associated protein)
- DNAJB4 (DnaJ heat shock protein family (Hsp40) member B4)
- EGFR (epidermal growth factor receptor)
- FUBP1 (far upstream element binding protein 1)
- GPATCH3 (G-patch domain containing 3)
- GPRASP3 (G protein-coupled receptor associated sorting protein family member 3)
- GTF2A1 (general transcription factor IIA subunit 1)
- GUCA2B (guanylate cyclase activator 2B)
- HOMER2 (homer scaffold protein 2)
- HROB (homologous recombination factor with OB-fold)
- LYRM1 (LYR motif containing 1)
- OXCT1 (3-oxoacid CoA-transferase 1)
- PIK3R3 (phosphoinositide-3-kinase regulatory subunit 3)
- PRUNE1 (prune exopolyphosphatase 1)
- PSME2 (proteasome activator subunit 2)
- RPN1 (ribophorin I)
- ZNF783 (zinc finger protein 783)
- ZNF787 (zinc finger protein 787)
- ZNF79 (zinc finger protein 79)
- ZNF862 (zinc finger protein 862)
- ZNF93 (zinc finger protein 93)
- ZNHIT1 (zinc finger HIT-type containing 1)
- ZNHIT2 (zinc finger HIT-type containing 2)
- ZNHIT3 (zinc finger HIT-type containing 3)
- ZNHIT6 (zinc finger HIT-type containing 6)
- ZPBP (zona pellucida binding protein)
- ZRSR2 (zinc finger CCCH-type, RNA binding motif and serine/arginine rich 2)
- ZSCAN12 (zinc finger and SCAN domain containing 12)
- ZSCAN16 (zinc finger and SCAN domain containing 16)
- ZYX (zyxin)
- ZZEF1 (zinc finger ZZ-type and EF-hand domain containing 1)

Down-regulated or lower (8):
ATP6V1E1, B4GALT7, CD3E, ITGB4, SMNDC1, TRPM3, ZWINT, ZXDB

Set: CPC020 VCAP 24H-mebendazole-10.0
